# MGS554 Human mixed sex heart v many non muscle tissues GSE7307

Organism: Homo sapiens
Source: Enrichr library SysMyo Muscle Gene Sets
Set type: genes differentially expressed in disease samples or models against controls
Resource: http://sys-myo.rhcloud.com/

Down-regulated or lower (49):
AARS1, ACTG1, ADSS2, AGPAT5, AMPD2, ANKS1B, ARNT2, ASPHD1, ASPNAT, ATL1, ATP6V0A1, ATP9A, B3GAT1, BIN1, CARS1, CLTA, DCTN5, ELAVL3, FN3KRP, GDAP1, GNAZ, GRIPAP1, HACD3, KIF5C, MAPT,
MAST3, MED29, MT3, NICOL1, NRXN2, PIH1D1, PTPRA, RETREG2, RP11-444J21.2, RPL3, RTN1, RTN3, RTN4, RUNDC3A, SCD5, SCG5, SHTN1, SLC35B4, SV2A, TMED8, TTYH1, TUBB2B, WASF1, XPO6

Study: GSE7307
